Organism: Homo sapiens
Source: Enrichr library HDSigDB Human 2021
Set type: gene signatures collected for Huntington's disease research
Resource: https://www.hdinhd.org/

Genes (354):
ACAA1, ACACB, ACKR3, ADAMTSL3, ADGRA3, ADM, AEBP1, AFF1, AGBL2, AGT, AHCYL1, AHNAK, AK1, AKR1C1, AKR1C2, AKR1C3, AKR1C4, ALDH4A1, ANGPT1, ANKHD1, ANKHD1-EIF4EBP3, ANXA1, ANXA2, ANXA2P2, APLNR,
AQP1, AQP4, ARHGAP5, ARHGEF40, ASCL1, AZGP1, BAZ1A, BBOX1, BCL2, BCL6, C1QA, C1QB, C1R, C1S, C3, C4A, C4B, C4B_2, CALD1, CAST, CAV1, CBFB, CCN1, CD163, CD24,
CD44, CD99, CDC14B, CDC14C, CDH19, CDKN1C, CEBPD, CEP350, CETN3, CHI3L1, CKAP4, CLK1, CLMN, CLU, CMTM6, COL4A5, COL6A2, COTL1, CP, CPNE3, CSGALNACT1, CSRP1, CSRP2, CTBP2, CTSH,
CXCL1, CXCL12, CXCL2, CXCL3, CXCR4, CYP4F3, DAAM1, DDIT4, DDR2, DEPP1, DERA, DLG5, DPY19L4, DPYD, DSE, DTNA, DYNLT1, ECM2, EFEMP1, EFHC1, EFHD1, EIF4EBP3, EMP1, EMP3, EMX2,
ENAH, ERBB2, ERBIN, ERLIN2, EZR, FABP5, FABP5P3, FADS1, FAM107A, FGF2, FGFR1, FNBP1, FOXN3, FZD5, G0S2, GARRE1, GBP1, GBP2, GBP3, GEM, GFAP, GJA1, GMNN, GMPR, GNAI3,
GNG12, GOLIM4, GRAMD1C, GRAMD2B, H1-2, H2AC4, H2AC8, HCLS1, HDAC1, HEPH, HLA-DMA, HMG20B, HMGB2, HOMER3, HSDL2, HSPA1A, HSPA1B, HSPB1, HSPB8, ICAM2, ID1, ID2, ID3, ID4, IER5,
IFITM2, IFITM3, IFRD1, IGSF1, IL13RA1, IL17RB, IL33R, INHBB, IRF7, ITGA6, ITGB4, ITGB8, ITPKB, ITPR2, ITPRID2, KANK2, KCNN2, KLF2, KLF4, LAMP2, LBR, LCAT, LDLR, LGALS3, LIMK2,
LRP2BP, LRP4, LRRC1, LTBP3, LTF, MAFB, MAFF, MAN2A1, MAP4, MAP4K4, MAP4K5, MARCHF3, MARCHF8, MATN2, MCM5, MKNK2, MNDA, MNS1, MT1X, MT2A, MTHFD2, MYBPC1, MYLK, MYLK3, MYOT,
N4BP2L2, NAB1, NACC2, NEAT1, NEK7, NFIB, NFKBIA, NMT1, NOTCH2, NPL, NR2F1, NR2F2, NT5DC2, NUPR1, NXT2, OSBPL11, P2RX7, P4HA2, PAK2, PALLD, PALM2AKAP2, PAPSS2, PAX6, PCSK5, PDE4DIP,
PDLIM2, PDLIM4, PECAM1, PIDD1, PIEZO2, PLCE1, PLIN1, PLOD2, PLSCR4, PLTP, PLXNB2, PMP2, PPFIA1, PRDX6, PRKD3, PRKX, PRKY, PRPF40A, PSRC1, PTBP1, PTPRC, PTPRK, PXDC1, PYHIN1, RAB13,
RAB29, RAPGEF3, RARRES2, RASL12, RBM6, RBPJ, RECQL, RFTN1, RGS1, RHOBTB3, RIN2, RNASE4, RREB1, RYR1, S100A11, S100A6, SAFB2, SAP30BP, SCAF11, SDC4, SELENBP1, SEMA6A, SEPTIN10, SERPINA3, SERPING1,
SF1, SH3BP4, SLC14A1, SLC44A1, SLC5A3, SLCO3A1, SLCO4A1, SMC1A, SNAP23, SNX7, SPAG1, SPAG6, SPAG9, SPARC, SPEN, SRPX, SSPN, ST18, STAG2, STK3, SULF1, SWAP70, SYNC, SYNCRIP, SYNE3,
SYNJ2, SYT17, TAGLN, TAX1BP3, TCF4, TCF7L2, TFEB, TGFBR3, TGIF1, TIMP1, TJP2, TMEM123, TMEM144, TMEM176B, TMEM255A, TMT1A, TMX1, TNC, TNPO1, TNS1, TOB1, TOB2, TPM2, TPST2, TRA2A,
TRIP6, TRPM3, TSPAN6, TSPO, TST, TXNIP, UBXN7, URI1, VAMP5, VCAM1, VCAN, VEZF1, VWF, WLS, WWTR1, YAP1, YBX3, YES1, ZBBX, ZBTB16, ZBTB20, ZC3HAV1, ZCCHC24, ZEB2, ZFP36L1,
ZFP36L2, ZNF395, ZNF423, ZNF652

Set: Genes Up-Regulated In HD Markers In Human Caudate Nucleus (HG-U133B) E-AFMX-6
Study: E-AFMX-6
